# Cilostazol_HS-578T

Organism: Homo sapiens
Source: Harmonizome dataset Tahoe Therapeutics Tahoe 100M Perturbation Atlas
Set type: drug perturbation
Association: gene-drug perturbation associations by differential expression of gene following drug perturbation
Measurement: gene expression by RNA-seq

Cilostazol perturbation in HS-578T cell line (Tahoe Therapeutics)

Increased expression (100):
VEGFA, COL6A3, MT2A, CD44, MYH9, LOXL2, BHLHE40, COL5A1, EEF1A1, COL7A1, KCNMA1, EEF2, RPS3, CSF1, PLEC, ARRDC3, SMAD3, FAT1, TRIO, APP, ITGB1, HSP90AA1, HSPA8, FLNA, RPL23,
RPS19, RPL37A, ACTG1, INHBA, CST3, ITGA5, TIMP1, IER3, CDH13, YWHAQ, HIVEP2, CTSB, SPTBN1, TNS1, TNIP1, KLF7, CALM2, FTL, RPL36, NAMPT, MSN, EGFR, MACF1, RPS8, RPS18,
RPS12, RACK1, SFTPA2, IFI6, STAT1, EXT1, LDHA, RPL12, SHB, NAV1, RPS17, MICAL2, RUNX1, JAG1, KIAA1217, RPL7, PTMA, BRD2, RPS6, ZMIZ1, RPL18, JARID2, EIF4H, COL6A2, MYO10,
SSR1, ST3GAL1, OAZ1, CXCL3, HLA-B, ATXN1, COL4A2, NFE2L1, ITGA3, MTSS1, AHDC1, SLC6A6, ENO1, RPL26, RPS21, TMED9, GFPT2, PLOD2, CALD1, RPL3, FBXL7, PPP1R15A, ADAM12, HNRNPH1, TMSB10

Decreased expression (100):
- IGFBP3 (insulin like growth factor binding protein 3)
- HSPA5 (heat shock protein family A (Hsp70) member 5)
- VIM (vimentin)
- NDRG1 (N-myc downstream regulated 1)
- COL1A2 (collagen type I alpha 2 chain)
- HSP90B1 (heat shock protein 90 beta family member 1)
- PABPC1 (poly(A) binding protein cytoplasmic 1)
- CANX (calnexin)
- SPARC (secreted protein acidic and cysteine rich)
- PSD3 (pleckstrin and Sec7 domain containing 3)
- LOX (lysyl oxidase)
- FBN1 (fibrillin 1)
- TIMP3 (TIMP metallopeptidase inhibitor 3)
- TRAM1 (translocation associated membrane protein 1)
- GOLGA4 (golgin A4)
- COL1A1 (collagen type I alpha 1 chain)
- LIMS1 (LIM zinc finger domain containing 1)
- PTK2 (protein tyrosine kinase 2)
- ZBTB20 (zinc finger and BTB domain containing 20)
- LMAN1 (lectin, mannose binding 1)
- HMGA2 (high mobility group AT-hook 2)
- SPAG9 (sperm associated antigen 9)
- MAP4 (microtubule associated protein 4)
- TPM4 (tropomyosin 4)
- AHNAK (AHNAK nucleoprotein)
- DPYD (dihydropyrimidine dehydrogenase)
- WASF2 (WASP family member 2)
- TAPBP (TAP binding protein)
- TMEM165 (transmembrane protein 165)
- POSTN (periostin)
- VDAC1 (voltage dependent anion channel 1)
- CTNNA1 (catenin alpha 1)
- ZFAND3 (zinc finger AN1-type containing 3)
- RAB2A (RAB2A, member RAS oncogene family)
- PRRC1 (proline rich coiled-coil 1)
- TMEM158 (transmembrane protein 158)
- RAB1A (RAB1A, member RAS oncogene family)
- PDIA3 (protein disulfide isomerase family A member 3)
- SBF2 (SET binding factor 2)
- MTDH (metadherin)
- NPEPPS (aminopeptidase puromycin sensitive)
- ZCCHC7 (zinc finger CCHC-type containing 7)
- BIRC6 (baculoviral IAP repeat containing 6)
- NKAIN3 (sodium/potassium transporting ATPase interacting 3)
- ITCH (itchy E3 ubiquitin protein ligase)
- F3 (coagulation factor III, tissue factor)
- MYADM (myeloid associated differentiation marker)
- SEPTIN7 (septin 7)
- TTC3 (tetratricopeptide repeat domain 3)
- DLG1 (discs large MAGUK scaffold protein 1)
- COPB1 (coat protein complex I subunit beta 1)
- TGFBI (transforming growth factor beta induced)
- TAX1BP1 (Tax1 binding protein 1)
- HP1BP3 (heterochromatin protein 1 binding protein 3)
- GFPT1 (glutamine--fructose-6-phosphate transaminase 1)
- KCTD9 (potassium channel tetramerization domain containing 9)
- ASPH (aspartate beta-hydroxylase)
- COPB2 (coat protein complex I subunit beta 2)
- NKTR (natural killer cell triggering receptor)
- COPA (coat protein complex I subunit alpha)
- GARS1 (glycyl-tRNA synthetase 1)
- RBM39 (RNA binding motif protein 39)
- YWHAZ (tyrosine 3-monooxygenase/tryptophan 5-monooxygenase activation protein zeta)
- AP3B1 (adaptor related protein complex 3 subunit beta 1)
- SKIC3 (SKI3 subunit of superkiller complex)
- HYCC1 (hyccin PI4KA lipid kinase complex subunit 1)
- SRP54 (signal recognition particle 54)
- TFG (trafficking from ER to golgi regulator)
- UBC (ubiquitin C)
- GNB1 (G protein subunit beta 1)
- TRPS1 (transcriptional repressor GATA binding 1)
- SEC31A (SEC31 homolog A, COPII component)
- MKLN1 (muskelin 1)
- GLG1 (golgi glycoprotein 1)
- IARS1 (isoleucyl-tRNA synthetase 1)
- SEC24A (SEC24 homolog A, COPII component)
- AKAP9 (A-kinase anchoring protein 9)
- MARCKS (myristoylated alanine rich protein kinase C substrate)
- IQGAP1 (IQ motif containing GTPase activating protein 1)
- JMJD1C (jumonji domain containing 1C)
- SPDYA (speedy/RINGO cell cycle regulator family member A)
- ARID4B (AT-rich interaction domain 4B)
- RPL35A (ribosomal protein L35a)
- KMT2E (lysine methyltransferase 2E (inactive))
- GOLGB1 (golgin B1)
- HIP1 (huntingtin interacting protein 1)
- EIF1 (eukaryotic translation initiation factor 1)
- ANKIB1 (ankyrin repeat and IBR domain containing 1)
- CLINT1 (clathrin interactor 1)
- RICTOR (RPTOR independent companion of MTOR complex 2)
- SEMA5A (semaphorin 5A)
- P4HB (prolyl 4-hydroxylase subunit beta)
- HSPA9 (heat shock protein family A (Hsp70) member 9)
- ANKHD1 (ankyrin repeat and KH domain containing 1)
- COG5 (component of oligomeric golgi complex 5)
- USP3 (ubiquitin specific peptidase 3)
- NOP58 (NOP58 ribonucleoprotein)
- MARCHF6 (membrane associated ring-CH-type finger 6)
- ANTXR2 (ANTXR cell adhesion molecule 2)
- PHLDA1 (pleckstrin homology like domain family A member 1)
